Set: Clofarabine_NCI-H596
Species: Homo sapiens
Database: Harmonizome dataset Tahoe Therapeutics Tahoe 100M Perturbation Atlas
Description: Clofarabine perturbation in NCI-H596 cell line (Tahoe Therapeutics)
Set type: drug perturbation
Association: gene-drug perturbation associations by differential expression of gene following drug perturbation
Measurement: gene expression by RNA-seq

Increased expression (100):
- CD55 (CD55 molecule (Cromer blood group))
- PDE4D (phosphodiesterase 4D)
- NALF1 (NALCN channel auxiliary factor 1)
- GBE1 (1,4-alpha-glucan branching enzyme 1)
- EFNA5 (ephrin A5)
- LRRFIP1 (LRR binding FLII interacting protein 1)
- HSP90B1 (heat shock protein 90 beta family member 1)
- RABGEF1 (RAB guanine nucleotide exchange factor 1)
- GOLGA4 (golgin A4)
- PGK1 (phosphoglycerate kinase 1)
- PDLIM5 (PDZ and LIM domain 5)
- PSD3 (pleckstrin and Sec7 domain containing 3)
- NCAM1 (neural cell adhesion molecule 1)
- CXCL8 (C-X-C motif chemokine ligand 8)
- STC1 (stanniocalcin 1)
- PDE10A (phosphodiesterase 10A)
- TENM1 (teneurin transmembrane protein 1)
- HSP90AB1 (heat shock protein 90 alpha family class B member 1)
- RTN4 (reticulon 4)
- NAMPT (nicotinamide phosphoribosyltransferase)
- HOOK2 (hook microtubule tethering protein 2)
- RNF145 (ring finger protein 145)
- FAM13A (family with sequence similarity 13 member A)
- NKTR (natural killer cell triggering receptor)
- MYCBP2 (MYC binding protein 2)
- DNAJC1 (DnaJ heat shock protein family (Hsp40) member C1)
- FLNB (filamin B)
- CD46 (CD46 molecule)
- MAML3 (mastermind like transcriptional coactivator 3)
- BIRC6 (baculoviral IAP repeat containing 6)
- DNER (delta/notch like EGF repeat containing)
- P4HA1 (prolyl 4-hydroxylase subunit alpha 1)
- SUCO (SUN domain containing ossification factor)
- PKM (pyruvate kinase M1/2)
- PDIA6 (protein disulfide isomerase family A member 6)
- VPS13B (vacuolar protein sorting 13 homolog B)
- MGAT5 (alpha-1,6-mannosylglycoprotein 6-beta-N-acetylglucosaminyltransferase)
- DNAJC5 (DnaJ heat shock protein family (Hsp40) member C5)
- AGAP1 (ArfGAP with GTPase domain, ankyrin repeat and PH domain 1)
- EXT1 (exostosin glycosyltransferase 1)
- LIMCH1 (LIM and calponin homology domains 1)
- ANXA1 (annexin A1)
- SND1 (staphylococcal nuclease and tudor domain containing 1)
- PRRC2C (proline rich coiled-coil 2C)
- SOS1 (SOS Ras/Rac guanine nucleotide exchange factor 1)
- PPP1R12B (protein phosphatase 1 regulatory subunit 12B)
- TTC17 (tetratricopeptide repeat domain 17)
- PDPK1 (3-phosphoinositide dependent protein kinase 1)
- PCNX1 (pecanex 1)
- SEPTIN2 (septin 2)
- ASPH (aspartate beta-hydroxylase)
- FAM193A (family with sequence similarity 193 member A)
- WDR43 (WD repeat domain 43)
- ZNF292 (zinc finger protein 292)
- RAP1B (RAP1B, member of RAS oncogene family)
- CLIC4 (CLIC family member 4)
- WDR45B (WD repeat domain 45B)
- RREB1 (ras responsive element binding protein 1)
- SNX14 (sorting nexin 14)
- SREK1 (splicing regulatory glutamic acid and lysine rich protein 1)
- IQGAP1 (IQ motif containing GTPase activating protein 1)
- SSR1 (signal sequence receptor subunit 1)
- INHBA (inhibin subunit beta A)
- CLTC (clathrin heavy chain)
- PTK2 (protein tyrosine kinase 2)
- RORA (RAR related orphan receptor A)
- ZCCHC7 (zinc finger CCHC-type containing 7)
- TENT2 (terminal nucleotidyltransferase 2)
- COL5A2 (collagen type V alpha 2 chain)
- TNPO1 (transportin 1)
- NIPBL (NIPBL cohesin loading factor)
- PSMD14 (proteasome 26S subunit, non-ATPase 14)
- CANX (calnexin)
- FNDC3B (fibronectin type III domain containing 3B)
- FBXO11 (F-box protein 11)
- TPD52 (tumor protein D52)
- NDRG1 (N-myc downstream regulated 1)
- NPAS2 (neuronal PAS domain protein 2)
- SBF2 (SET binding factor 2)
- MAP1B (microtubule associated protein 1B)
- USP34 (ubiquitin specific peptidase 34)
- TCF12 (transcription factor 12)
- DIAPH1 (diaphanous related formin 1)
- TXNRD1 (thioredoxin reductase 1)
- LMAN1 (lectin, mannose binding 1)
- PRELID2 (PRELI domain containing 2)
- YWHAQ (tyrosine 3-monooxygenase/tryptophan 5-monooxygenase activation protein theta)
- CRIM1 (cysteine rich transmembrane BMP regulator 1)
- ANKRD17 (ankyrin repeat domain 17)
- RPS3 (ribosomal protein S3)
- PTGR1 (prostaglandin reductase 1)
- CSGALNACT1 (chondroitin sulfate N-acetylgalactosaminyltransferase 1)
- AKAP13 (A-kinase anchoring protein 13)
- PPP2R2A (protein phosphatase 2 regulatory subunit Balpha)
- PABPC1 (poly(A) binding protein cytoplasmic 1)
- SOD2 (superoxide dismutase 2)
- WAC (WW domain containing adaptor with coiled-coil)
- SIPA1L1 (signal induced proliferation associated 1 like 1)
- PHF21A (PHD finger protein 21A)
- ERC2 (ELKS/RAB6-interacting/CAST family member 2)

Decreased expression (100):
EGFR, HSP90AA1, TMSB10, THSD4, AKAP12, KANSL1, DSCAM, ARID2, PRKCA, ANKRD12, ANKHD1, IGF2, SLTM, LPP, IMMP2L, RBPJ, PTMA, FN1, RPLP1, GAPDH, JMJD1C, ITGA6, MMAB, CMIP, VMP1,
TTC3, MYO10, DCBLD2, RERE, ITGB1, ROBO2, MACF1, ZBTB20, NKD1, NF1, ANXA2, RPS6, NAV2, EGR1, TBC1D22A, ENO1, MCL1, FTH1, MAML2, HSPA5, ERO1A, GOLGB1, LMO7, INTS6, MEF2A,
RABGAP1L, IGFBP3, APBB2, HNRNPA2B1, EEF2, SYT1, PPFIBP1, NCOR1, CNOT2, AKAP9, RPL26, SERPINE2, FNIP1, RICTOR, HNRNPC, TRIO, RPL27A, BACE2, CARD16, SGIP1, SLC38A2, GPRC5A, MBD5, PTPRM, MBNL2,
ERRFI1, UBC, CSDE1, VCL, GSK3B, SEMA3A, MLLT10, CHD1, ATP13A3, VIM, KMT2C, DENND4A, BBX, ELL2, RALGAPA2, MYOF, SPTBN1, MSI2, ATRX, EP400, ANKRD11, PTPN12, DYNC1H1, HDLBP, KDM3A
